# SA-1457187

Organism: Homo sapiens
Source: Enrichr library LINCS L1000 Chem Pert Consensus Sigs
Set type: genes differentially expressed after treatment with a drug or compound
Resource: https://maayanlab.cloud/sigcom-lincs/#/Download

Up-regulated or higher (245):
APH1A, COL5A2, MAP7, WNT2, TCF7, ZNF586, RPL26, SPON1, YWHAE, ELF3, CASP8, PER2, LCN2, WWTR1, MYCL, KCTD5, HIC2, KLK10, TRIP10, ULK2, STEAP1, ZNF160, MSMB, NDRG1, COPA,
ENC1, CDC42SE1, CLIC1, VASP, GAPDH, RAB11FIP1, CEACAM6, WFDC1, ESRP1, SRPX2, RNASET2, IVNS1ABP, LPAR6, SLC3A1, DNAJB1, GPX2, AKAP7, CASP10, ASRGL1, ASCL1, CPM, KCTD12, RHOBTB3, ABHD17A, LGALS1,
TNFAIP6, RGCC, FOXF1, FOXL2, CA2, C7, DHRS9, POPDC3, IL32, RARRES2, FXYD3, SCGB2A1, KLK6, DDX3Y, CIB1, KYNU, KLK11, TRHDE, CD99, B4GALT4, SLC15A2, PLAC8, RPS6KA2, GAREM1, TMPRSS2,
PAPSS2, EPN2, TFF3, SLC7A11, KLK2, OAZ1, DNAJC12, TSPAN1, ABCD3, LPCAT1, CXCL1, MDFIC, GATA6, DHRS3, MANSC1, PTGER2, GIPC2, SKAP2, IGF1, LEFTY1, PDZK1IP1, CTSH, CLPP, RPS6KA3, AHNAK,
CFLAR, EPHB2, MBOAT7, PEG3, CAV1, S1PR1, AZGP1, IRF8, ADIRF, TNIP1, CTTN, SST, MUC4, VPS35, SPINK1, GSTP1, IMPA2, SERPINA5, CCL20, IL7R, PCSK5, BIRC3, SLC44A4, ZNF189, STX1A,
ATP8B1, MOCOS, ITGAE, TAGLN2, GPRC5A, CCR7, KLK3, BIN1, TFF1, AGR2, ACP5, CRYBG1, ALDH3A2, PLEKHJ1, TMPRSS4, ADA2, GPM6A, IFT57, HSD11B2, CLCA1, ID4, NECAP1, CRABP2, AOC1, ACOX2,
ZNF587, CEACAM5, RPS4Y1, KCNN4, CYTIP, CYP3A5, MGLL, CKB, TMSB15A, SLC25A11, HNMT, KDM5D, PROCR, EPHB6, TMEM176B, ATP10B, CXCL3, COL3A1, CRK, GDF15, DAPK1, MT1M, KLK8, CAV2, ACE2,
CDC42, HMG20B, LIF, CLDN10, EPHA3, TCF21, SCGB1D2, NKX3-1, RPA3, NQO1, TSPAN8, CYB5A, ALDH1A2, KLK12, ATP2B1, HPGD, SCNN1A, TNFAIP2, MMP3, RNASE1, EMX2, SRC, CCL22, SNX10, RASGRP1,
SERPINB6, WNT5A, LGALS2, NEFH, RAB11FIP2, FSCN1, SSPN, EIF1AY, EPS8, SORD, NR2F1, CLDN3, CEACAM1, TACC1, NPR3, MYRF, PRPS2, TPSAB1, PTPRN2, TLR4, TPM2, NDUFA7, TOX3, CASP1, S100A9,
TSPAN12, NUDT4, PSAT1, UNC13B, KLK7, ASPA, AMIGO2, SCML1, COTL1, P3H2, SLC4A4, MAP3K5, TYRO3, DNAJA3, CXCL5, ZNF551, IL10RB, RMND1, GTPBP8, TGFBR3

Down-regulated or lower (244):
AASDHPPT ABAT ABCA3 ALB ALCAM ALDH1A1 APCS APMAP APOB ARG2 ARL6IP5 ASAP2 ASPN ATF5 ATP6V1D AUTS2 BCAT1 BGN C1R C1S CADM1 CAPN6 CBS CCN1 CCN3
CD163 CD59 CD72 CD79A CD79B CD9 CENPE CHI3L1 CHST11 CHST15 CLU COL11A1 CRABP1 CRISP3 CRP CSRP2 CTSB CUTA CXCL12 CXCL9 CYP1B1 CYTL1 DBN1 DCX DEPP1
DLG1 DLK1 DSP DST E2F2 EFHD1 EIF4A2 EIF4G3 EIF5B ELF5 EPS15 F12 F13A1 F9 FABP4 FAM110B FAM117A FAM3C FGB FGF9 FGG FMO3 FOXN3 FXR1 GABRP
GALNT1 GBE1 GNAS GOLGA8A GOLIM4 GPNMB GRIA2 GSDME GTF3A HACD1 HHEX HMGN3 HSPH1 ICAM2 IDI1 IGFBP1 IGFBP4 IGLL1 ITIH3 JCHAIN JMJD6 KCNK12 KIN KRT13 KRT14
KRT15 KRT16 KRT17 KRT18 KRT19 KRT34 KRT5 KRT7 L1CAM LBP LIPG LTBP2 LTF LUM LXN MAFB MAGED1 MAP1LC3B MFAP3L MFAP5 MFSD1 MGP MMRN1 MN1 MSL1
MT1X MYH10 MYLK MYT1L NAP1L3 NAV2 NCAM1 NCF4 NEFM NGRN NNMT NPC2 NTRK2 NUPR1 OARD1 ODC1 PAN2 PCDH9 PCP4 PDCD10 PDE10A PDE8B PEG10 PERP PFN2
PIP PLA2G15 PLCB4 PLCG2 PLEKHA4 PLK2 PMM2 POSTN POU2AF1 PSMD10 PSMD2 PTH2R PVALB PXDN RBM34 REEP1 RGL2 RGS4 RGS5 RHOB RND3 ROCK2 RRAGD RTN1 SAMD4A
SAP30 SC5D SCG2 SCG5 SCPEP1 SELENOP SEMA3F SERPING1 SFRP1 SIRT3 SLC5A6 SLC7A1 SLPI SMAD1 SMAD2 SMC6 SOHLH2 SORL1 SOX11 SPEN SPHK1 STMN2 STUB1 SUSD4 SV2C
SYCP2 TBC1D16 TBXA2R TCEA2 TCF7L1 TCL1A TDO2 TFAP2A TG THBS2 THBS3 TM4SF4 TMEM131L TMEM45A TNC TP53I3 TPO TPP1 TPST2 TRIM29 TRIM8 TRPS1 TSKU TSPAN4 TUBA1A
TUBB2B TXNDC9 UPF3A USP13 USP47 VGLL4 VPREB3 VSIG4 VTCN1 VTN WASF1 WBP1L WWC3 XPNPEP1 ZFHX4 ZIC1 ZMIZ1 ZMYM2 ZNF281
